Organism: Mus musculus
Source: Enrichr library HDSigDB Mouse 2021
Set type: gene signatures collected for Huntington's disease research
Resource: https://www.hdinhd.org/

Genes (38):
Bax, Cap1, Caprin1, Ccdc9, Crbn, Ddrgk1, Epop, H2bc18, H3c13, H4c14, H4c2, Jpt2, Klf10, Lars2, Malat1, Map3k7, Mief2, Naa35, Ndufb7, Nhlrc2, Paf1, Polr2l, Psen2, Ring1, Rmrp,
Rn7sk, Rny1, Rpph1, Sertad1, Snrnp70, Tbl1x, Tmem259, Upf3a, Uvrag, Vps35, Xrn2, Zcrb1, Zfyve27

Set: Genes Changed In Selisistat Treated STHdhQ111 Vs Control GSE129143
Study: GSE129143
